NOL9
Homo sapiens, Harmonizome dataset LINCS L1000 CMAP CRISPR Knockout Consensus Signatures

nucleolar protein 9.  (NCBI Entrez Gene Database, 79707)

Link: https://ncbi.nlm.nih.gov/gene/79707
Set type: gene perturbation
Association: gene-gene associations by differential expression of gene A following perturbation of gene B
Measurement: gene expression by L1000 assay

Increased expression (250):
FBN2, PCDH9, LSM5, TSPYL5, CDH2, PEG10, GRB7, GNAS, NT5E, PTPRE, NPY1R, TNS3, TGFBI, BCHE, SELENOP, PCDH17, PCP4, LMO3, IGFBP1, COL11A1, GLS, SPRY1, SORL1, SCRG1, PRKCA,
DAAM2, SEMA3C, MBOAT7, KANK1, POSTN, KIF1A, RAPSN, PTPRD, TXNDC9, HMGCS1, RNPS1, ZIC1, THSD7A, PLOD2, PRKD3, PDGFD, AGPAT5, ANPEP, ZNF395, COMP, RGS5, LRIG1, OXTR, MET, DYNLL1,
FGB, GRIA2, IL6, HNRNPA3, RUFY3, ENTPD4, CHN1, ZNF512B, DENND5A, SEC62, HSPA13, NACC2, TMT1A, ELOVL5, CCNB1, HEATR1, UBE2E3, AHSG, CCL8, AGT, RAB32, ANK2, LDOC1, NRN1, TFPI,
KIF14, HOXD1, STK39, ADGRL3, BCAT2, ABAT, TSC22D2, NDFIP1, PLAGL1, TLK2, SKAP2, EIF1AY, MATN2, REV3L, ZNF12, MCFD2, DKK4, SAMD4A, CYP1B1, CNOT7, SELL, MFAP5, CCL2, SETBP1, F13A1,
PTPRK, DKK1, DNMT1, ISLR, PBK, SLIT2, TSPAN4, TP53BP2, MPDZ, UFM1, RASSF2, STMN2, CXCL14, DYNC1I1, PHACTR2, CALCA, TYRP1, MT1M, FRZB, SORBS3, ALCAM, PID1, PRR16, HMGN3, TSPAN7,
CPE, RPL36, DARS1, MED13, IARS2, WT1, TOR1A, SGCE, SMAD7, ITIH2, ITIH3, MAMLD1, FADS1, ATP10A, LOX, PLCE1, APOM, TNFSF10, TNC, RASGRP3, ARNT2, DNAJA3, LGALS3BP, LGR5, PRKDC,
ECT2, MOXD1, SERINC5, COPS8, CDH6, PAM, DDR2, LEPROT, FGG, IGF1, FAIM2, APOH, TNKS, E2F3, WSB2, RCAN2, IGHMBP2, ADAMTSL3, COL15A1, ANKRD10, HDAC4, YWHAB, TGM2, U2AF2, SACS,
LMO2, RTN1, S100A2, HDAC9, ATP2B1, TMCC1, CLEC3B, SYT11, ELN, SLC7A1, ACSL1, TRIO, SH3BGRL, FZD6, C5orf15, TACC3, TOX, CPS1, SERINC1, IL6ST, RAB11FIP2, SERPINI1, GNG11, CA2, APLP2,
PRKAR1A, FABP4, TIMM9, PFKFB3, EPS8, FNDC3B, MCCC2, PHF20, GCA, FGF9, NFATC1, DGKD, TM2D1, NFASC, EMX2, ITPKB, TEX2, ITM2A, PLXND1, P2RY14, RPRD2, PHLPP1, FRYL, UBA2, SLC22A17,
NAV2, GNAZ, TRPC1, ADRB2, FGA, PLXNC1, NDUFS4, NFKBIA, FEZ2, TMEM131, PGAP3, ZFHX3, EHD2, RASA4, CDKN3, HSPA2, RAB3GAP1, LPP, A2M, GGH, ADGRL2, MXRA8, KBTBD2, GPR20, S100A4

Decreased expression (249):
LCN2, VNN1, TMC5, ATF3, XIC, LTF, FXYD3, CCN2, CLDN10, EPB41L4B, S100P, KRT18, MDK, CD9, DLD, EIF5A, AP1S1, NQO1, MAGEA3, TCN1, PDZK1IP1, SPR, IFI27, JCHAIN, PERP,
RAB11FIP1, NQO2, BHLHE41, DLX2, H1-0, PI3, CXADR, GAPDH, TSPAN8, NSDHL, LYPD3, H1-2, IFI6, CRELD2, GUCY2C, FAR2, TFF3, CEACAM5, BAMBI, ABHD4, FCGBP, BIRC3, MMP12, S100A14, MOSPD1,
TFF1, ID3, SCGB2A1, GALNT12, ALOX5AP, ANXA6, FABP5, IL1B, COBL, PROM1, F2RL1, TACSTD2, MAOB, IFI44, WLS, KRT19, GCNT3, STK10, CYBA, FST, PDAP1, AKR1B10, CAV1, KRT13, S100A7,
HTATIP2, TST, DNAJC15, CRISP3, RAB25, SMAD3, C1orf115, CLEC11A, HILPDA, SLPI, BAX, LCP1, CRCT1, PLIN2, VAMP8, IL1RN, TMPRSS4, ZNF185, PAK1, CSRP2, NELL2, SERPINB2, FERMT1, LPAR6, KLK10,
PAPSS2, CRK, CSRP3, AGR2, SMCO4, MAGEB2, RANBP9, EDN1, SLC1A1, MAGEA12, EEF1A2, SERPINB5, COG2, SDF2L1, H2AC6, ISG15, CETN2, LYPLA1, FBP1, KAZN, PMM2, DEFB1, H2BC5, GALNT6, BLNK,
UBR7, CSTA, GLUL, ANXA2, DUOX1, EXT1, NLRP2, OLFM4, PBX3, IRF6, COLEC11, TSPAN1, PALLD, TRIM16, CARHSP1, PIR, KLK8, HOPX, AKR1C3, CTSC, VDAC1, FAIM, AZGP1, TMSB15A, PTPRN2,
SFRP4, BLVRB, TNFSF9, COG5, RHCG, ACTA2, PDP1, RPA2, CDH1, RALA, NUDT4, SEL1L3, CD58, LDAF1, CES1, DAZAP2, SLC2A3, MAN1C1, ATP2C2, H1-10, PRSS3, GATA6, TPM2, EVL, SHB,
GSTA4, SCPEP1, RBM34, NEBL, RGS1, G6PD, SYT1, ABHD17A, ALDH3B2, IL2RG, EIF4A1, GSTZ1, MZB1, TADA2A, TYMP, PLBD1, SLC25A6, TUBA1A, CRNN, MMP7, AKAP12, IFT20, PRR5, PGD, KLHDC8A,
ITGAE, IFT27, DLST, IVNS1ABP, IGFBP2, MSMB, ORC5, AKR7A3, HMOX1, RAB20, CHAC1, SPATS2, CAV2, OGA, CLU, SERPINA3, GALC, TUBB2A, SDC1, RARRES1, POR, VAPB, TGM3, TCIM, C3orf52,
GOLT1B, AKR7A2, QPRT, TAF12, RHOB, DUOX2, IRF7, FGFR4, CD59, HK2, GAS1, CTSD, DCXR, EPS8L1, REG1A, NDUFAF1, STX3, RPL10, PSAP, MCL1, CDS1, FDXR, GJA1, ECI2
